minoxidil-1496
Homo sapiens, Harmonizome dataset CMAP Signatures of Differentially Expressed Genes for Small Molecules

Set type: small molecule perturbation
Association: gene-small molecule associations by differential expression of gene following small molecule perturbation
Measurement: gene expression by microarray

Increased expression (97):
- ACSM1 (acyl-CoA synthetase medium chain family member 1)
- AEN (apoptosis enhancing nuclease)
- ALPK1 (alpha kinase 1)
- ANKRD40 (ankyrin repeat domain 40)
- APOC1 (apolipoprotein C1)
- ARTN (artemin)
- BAIAP2 (BAR/IMD domain containing adaptor protein 2)
- BBS9 (Bardet-Biedl syndrome 9)
- BCAS1 (brain enriched myelin associated protein 1)
- BHLHE41 (basic helix-loop-helix family member e41)
- C4BPA (complement component 4 binding protein alpha)
- CADM3 (cell adhesion molecule 3)
- CATSPERZ (catsper channel auxiliary subunit zeta)
- CCDC68 (coiled-coil domain containing 68)
- CD83 (CD83 molecule)
- CHRNA9 (cholinergic receptor nicotinic alpha 9 subunit)
- CNTFR (ciliary neurotrophic factor receptor)
- CYP2R1 (cytochrome P450 family 2 subfamily R member 1)
- DDX17 (DEAD-box helicase 17)
- EFEMP2 (EGF-like fibulin extracellular matrix protein 2)
- EHMT2 (euchromatic histone lysine methyltransferase 2)
- EML2 (EMAP like 2)
- EWSR1 (EWS RNA binding protein 1)
- FAM169A (family with sequence similarity 169 member A)
- FBXL8 (F-box and leucine rich repeat protein 8)
- FER1L4 (fer-1 like family member 4 (pseudogene))
- FGF12 (fibroblast growth factor 12)
- FOXG1 (forkhead box G1)
- FUT7 (fucosyltransferase 7)
- GGA1 (golgi associated, gamma adaptin ear containing, ARF binding protein 1)
- GLB1L (galactosidase beta 1 like)
- GOSR2 (golgi SNAP receptor complex member 2)
- GRSF1 (G-rich RNA sequence binding factor 1)
- GSPT1 (G1 to S phase transition 1)
- H3C6 (H3 clustered histone 6)
- HEY2 (hes related family bHLH transcription factor with YRPW motif 2)
- HSD17B1 (hydroxysteroid 17-beta dehydrogenase 1)
- IL5RA (interleukin 5 receptor subunit alpha)
- KLHL25 (kelch like family member 25)
- KLHL29 (kelch like family member 29)
- KLRG1 (killer cell lectin like receptor G1)
- LEPROT (leptin receptor overlapping transcript)
- LHX1 (LIM homeobox 1)
- LMAN1 (lectin, mannose binding 1)
- LZTS3 (leucine zipper tumor suppressor family member 3)
- MFAP3L (microfibril associated protein 3 like)
- MOGAT2 (monoacylglycerol O-acyltransferase 2)
- MRTFA (myocardin related transcription factor A)
- MXD4 (MAX dimerization protein 4)
- MYLK (myosin light chain kinase)
- NCAPH2 (non-SMC condensin II complex subunit H2)
- NF1 (neurofibromin 1)
- NFAT5 (nuclear factor of activated T cells 5)
- NMT2 (N-myristoyltransferase 2)
- OGFR (opioid growth factor receptor)
- PDCD6 (programmed cell death 6)
- PDE12 (phosphodiesterase 12)
- PHC1 (polyhomeotic homolog 1)
- PHOX2A (paired like homeobox 2A)
- PIM2 (Pim-2 proto-oncogene, serine/threonine kinase)
- POFUT1 (protein O-fucosyltransferase 1)
- PWAR5 (Prader Willi/Angelman region RNA 5)
- RAB30 (RAB30, member RAS oncogene family)
- RAB6A (RAB6A, member RAS oncogene family)
- RBM19 (RNA binding motif protein 19)
- RECQL5 (RecQ like helicase 5)
- RETREG1 (reticulophagy regulator 1)
- RNASE2 (ribonuclease A family member 2)
- RNF122 (ring finger protein 122)
- RPL10L (ribosomal protein L10 like)
- RPL23AP32 (ribosomal protein L23a pseudogene 32)
- RTEL1 (regulator of telomere elongation helicase 1)
- SFRP4 (secreted frizzled related protein 4)
- SGCG (sarcoglycan gamma)
- SKIC8 (SKI8 subunit of superkiller complex)
- SLC25A37 (solute carrier family 25 member 37)
- SLC7A11 (solute carrier family 7 member 11)
- SPP1 (secreted phosphoprotein 1)
- SYT5 (synaptotagmin 5)
- TAOK1 (TAO kinase 1)
- TJAP1 (tight junction associated protein 1)
- TLE4 (TLE family member 4, transcriptional corepressor)
- TMEM242 (transmembrane protein 242)
- TRAPPC14 (trafficking protein particle complex subunit 14)
- TRAPPC9 (trafficking protein particle complex subunit 9)
- TRIO (trio Rho guanine nucleotide exchange factor)
- TSPAN9 (tetraspanin 9)
- TTC38 (tetratricopeptide repeat domain 38)
- VAMP2 (vesicle associated membrane protein 2)
- ZFHX2 (zinc finger homeobox 2)
- ZNF137P (zinc finger protein 137, pseudogene)
- ZNF286A (zinc finger protein 286A)
- ZNF324 (zinc finger protein 324)
- ZNF45 (zinc finger protein 45)
- ZNF484 (zinc finger protein 484)
- ZNF771 (zinc finger protein 771)
- ZNF862 (zinc finger protein 862)

Decreased expression (99):
- PRKCE (protein kinase C epsilon)
- EPHA2 (EPH receptor A2)
- PODXL2 (podocalyxin like 2)
- BCOR (BCL6 corepressor)
- RNF39 (ring finger protein 39)
- CSF1R (colony stimulating factor 1 receptor)
- PALS2 (protein associated with LIN7 2, MAGUK p55 family member)
- H2AC13 (H2A clustered histone 13)
- UBQLN4 (ubiquilin 4)
- SIDT1 (SID1 transmembrane family member 1)
- CUL9 (cullin 9)
- ADTRP (androgen dependent TFPI regulating protein)
- VEGFB (vascular endothelial growth factor B)
- OSGEPL1 (O-sialoglycoprotein endopeptidase like 1)
- MMACHC (metabolism of cobalamin associated C)
- DEF6 (DEF6 guanine nucleotide exchange factor)
- CAPG (capping actin protein, gelsolin like)
- LY6D (lymphocyte antigen 6 family member D)
- SH2B3 (SH2B adaptor protein 3)
- RNF126P1 (ring finger protein 126 pseudogene 1)
- GABRB2 (gamma-aminobutyric acid type A receptor subunit beta2)
- DUSP2 (dual specificity phosphatase 2)
- ATAD5 (ATPase family AAA domain containing 5)
- TAF13 (TATA-box binding protein associated factor 13)
- LGALS3BP (galectin 3 binding protein)
- FLVCR2 (FLVCR choline and putative heme transporter 2)
- EFNA3 (ephrin A3)
- LTBP2 (latent transforming growth factor beta binding protein 2)
- ZNF423 (zinc finger protein 423)
- QTRT1 (queuine tRNA-ribosyltransferase catalytic subunit 1)
- USP19 (ubiquitin specific peptidase 19)
- SCAMP5 (secretory carrier membrane protein 5)
- C11orf68 (chromosome 11 open reading frame 68)
- TNRC6B (trinucleotide repeat containing adaptor 6B)
- NKX3-2 (NK3 homeobox 2)
- CNKSR1 (connector enhancer of kinase suppressor of Ras 1)
- USP27X (ubiquitin specific peptidase 27 X-linked)
- TCTN1 (tectonic family member 1)
- NR1H2 (nuclear receptor subfamily 1 group H member 2)
- SEMA4D (semaphorin 4D)
- TRPV6 (transient receptor potential cation channel subfamily V member 6)
- SERPINA5 (serpin family A member 5)
- NOD1 (nucleotide binding oligomerization domain containing 1)
- LIG4 (DNA ligase 4)
- ZNF574 (zinc finger protein 574)
- ERCC4 (ERCC excision repair 4, endonuclease catalytic subunit)
- CYP17A1 (cytochrome P450 family 17 subfamily A member 1)
- WDR62 (WD repeat domain 62)
- EDEM2 (ER degradation enhancing alpha-mannosidase like protein 2)
- LMNB1 (lamin B1)
- COL9A2 (collagen type IX alpha 2 chain)
- VPS9D1 (VPS9 domain containing 1)
- FLJ22184
- CDC42EP1 (CDC42 effector protein 1)
- FGGY (FGGY carbohydrate kinase domain containing)
- PPIP5K1 (diphosphoinositol pentakisphosphate kinase 1)
- PIGZ (phosphatidylinositol glycan anchor biosynthesis class Z (Gwada blood group))
- SEMA4A (semaphorin 4A)
- SUSD4 (sushi domain containing 4)
- NUBPL (NUBP iron-sulfur cluster assembly factor, mitochondrial)
- FAM131A (family with sequence similarity 131 member A)
- MAP9 (microtubule associated protein 9)
- ZNF7 (zinc finger protein 7)
- TAF15 (TATA-box binding protein associated factor 15)
- ZNF557 (zinc finger protein 557)
- MT1HL1 (metallothionein 1H like 1)
- ABLIM3 (actin binding LIM protein family member 3)
- ZBTB22 (zinc finger and BTB domain containing 22)
- PAQR6 (progestin and adipoQ receptor family member 6)
- SLC25A21 (solute carrier family 25 member 21)
- BMP4 (bone morphogenetic protein 4)
- FLRT3 (fibronectin leucine rich transmembrane protein 3)
- SKIC2 (SKI2 subunit of superkiller complex)
- DGAT1 (diacylglycerol O-acyltransferase 1)
- KLF7 (KLF transcription factor 7)
- STXBP2 (syntaxin binding protein 2)
- PDK1 (pyruvate dehydrogenase kinase 1)
- JMJD4 (jumonji domain containing 4)
- RNPEPL1 (arginyl aminopeptidase like 1)
- ZBTB6 (zinc finger and BTB domain containing 6)
- PRELID3A (PRELI domain containing 3A)
- TAP1 (transporter 1, ATP binding cassette subfamily B member)
- UGGT2 (UDP-glucose glycoprotein glucosyltransferase 2)
- NAT9 (N-acetyltransferase 9)
- MOGS (mannosyl-oligosaccharide glucosidase)
- MEIS1 (Meis homeobox 1)
- WFDC2 (WAP four-disulfide core domain 2)
- FOXRED2 (FAD dependent oxidoreductase domain containing 2)
- TDRD1 (tudor domain containing 1)
- SLC25A23 (solute carrier family 25 member 23)
- PRR14L (proline rich 14 like)
- TRPM4 (transient receptor potential cation channel subfamily M member 4)
- SYNJ2BP (synaptojanin 2 binding protein)
- EGFL7 (EGF like domain multiple 7)
- ZNF350 (zinc finger protein 350)
- ITPKB (inositol-trisphosphate 3-kinase B)
- ZNF552 (zinc finger protein 552)
- TOM1 (target of myb1 membrane trafficking protein)
- TOP6BL (TOP6B like initiator of meiotic double strand breaks)
